# HNF4G knockdown 96h PC3

Organism: Homo sapiens
Source: Enrichr library L1000 Kinase and GPCR Perturbations
Set type: genes differentially expressed after knockdown, knockout, mutation or overexpression of the named gene
Resource: https://clue.io/

Up-regulated or higher (300):
ABCF2, ABHD3, ACTL7B, ADAMTSL2, ADARB2, AFF4, ALPI, AMMECR1, APBB1IP, APOBEC1, ARF1, ARHGAP26, ARHGAP4, ARK2N, ASCL1, ASPHD1, ATAD2B, ATF7, ATP2B3, ATP8B2, BAG5, BARX2, BICDL1, BMP3, BRF1,
BTBD7, CADPS2, CAMK4, CARS1, CBLB, CBX6, CBX7, CCDC30, CCDC40, CCN1, CCR6, CD4, CD7, CDK6, CDKL1, CDKN1A, CDKN1B, CEP135, CHMP1A, CHRD, CHRNA4, CIB1, CLCN2, CLDN1, CLIC3,
CLK3, CLMN, CLSTN1, CNGB3, CNR2, COLQ, COPE, COQ7, CRNN, CRTC1, CTBP2, CYP3A43, DCAKD, DDX17, DDX24, DDX42, DDX51, DGKB, DHX16, DHX32, DLG4, DLX4, DLX6, DMRT1, DPYSL4,
DRC8, DRP2, DTNB, DTX2, DUSP14, DVL2, ECE1, EDRF1, EEA1, EHD4, EIF2B4, EIF2B5, EIF5B, ENTPD7, ERICH1, EXOC7, F11, FAF1, FAM120A, FAM120C, FAS, FBXO2, FER, FGF8, FOXD2,
FOXO1, FSCN2, FUBP3, FUT4, FXR1, GABRA6, GAPDHS, GDF11, GFRA2, GM2A, GPR45, GPRC5C, GTF2F1, GTF3C5, GTPBP4, GUSBP3, H1-3, H2AC11, H2AC14, H2AC18, H2BC14, H3-4, H4C13, HBS1L, HEATR1,
HP1BP3, HSD3B2, HTR7, HYDIN, IBSP, IGH, IGKV1-5, IGKV3-20, IGKV4-1, IKZF1, IKZF3, IL12A, IL3, ITGA3, ITPR2, KANK3, KAT6A, KCNA4, KCNJ14, KDM4C, KIAA0087, KMT2A, KRI1, KRT34, KRT36,
KRT75, LAMP2, LIMK1, LINC00115, LINC02249, LINS1, LOC100127972, LOC100130741, LYRM2, MAFG, MAPKAPK5, MDM4, ME2, MED18, MEF2A, MGC12488, MINDY2, MNX1, MOCS3, MOK, MRPS18C, MTO1, MUC7, MYEF2, MYH15,
MYH6, MYO1C, MYO6, N4BP2L2-IT2, NBR2, NDUFAF5, NELFE, NEUROD4, NFIL3, NFIX, NKAIN1, NMRK2, NOP16, NOP53, NSDHL, NTN1, NUTF2, OGA, ONECUT2, OR10C1, OR2B2, ORC4, OSR2, P2RX3, P2RY1,
PATJ, PCDH1, PCYT1B, PDE4DIP, PDGFA, PDP1, PDX1, PGLYRP4, PHF20L1, PHLDA3, PKD2L2, PKP1, PLCG2, PLD1, PLOD3, PMPCA, PMS2P1, POGLUT1, POU2AF1, POU2F2, PPEF1, PPP4R2, PRKG2, PSMB10, PTMA,
PURG, PYGO1, RAB22A, RBP3, REXO2, RFX1, RNF144A, RNF32, ROR1, RPL10L, RPL19, RPL3, RPS21, RPS6KB2, RRAGB, RREB1, RRP8, SBNO1, SEC14L3, SEPTIN6, SFRP5, SFTPD, SIAH1, SIRT7, SLC12A4,
SLC45A2, SLC6A11, SLCO1C1, SLF2, SMG7, SNAPC3, SPATA1, SPATA31C2, SRPK2, STATH, STK25, STK4, STMN3, STX16, STX18, SUV39H2, TAF13, TAF9B, TAPBP, TAPT1, TBCD, TCEAL9, TCP1, TRAPPC10, TRH,
TRMT9B, TSR1, TSR2, TTC21B, TUBGCP2, UBASH3A, UBFD1, UNC5B, URGCP, USP22, USP39, USP9X, VPS13C, VSIG10, WDR45B, WDR70, XYLB, YIPF6, ZC2HC1C, ZKSCAN1, ZMYND10, ZNF214, ZNF669, ZNF750, ZP2

Down-regulated or lower (300):
SLC22A1, IFT22, GUCA1B, KATNB1, CAPN6, HGSNAT, HGFAC, TUBB4B, STUM, VIL1, PLA2G3, RFC2, COX10, GATA4, TGS1, AMPD3, KDM5C, CAMTA1, PRKCA, PRDM10, KCNA2, ZBED1, CEP170B, TTR, ZDHHC17,
HSD17B3, TYRP1, PIK3CG, IDH3B, PAOX, CASP9, HAO2, KCNC4, FAM182B, ZFYVE21, MAGEB1, COPS5, TAT, DENND1C, PROC, BCL7C, BMPR1A, PPP2R1B, FAM66D, SLC22A4, LGALS2, CYP2C9, ZNF764, CIT, PEX11B,
RRM1, MICU1, HAL, GUCY2C, LAD1, CFI, GLB1L, RNLS, SAA3P, BAP1, VPS33B, ZNF695, EDA2R, ADCY6, SVEP1, POU6F1, VDAC1, IL23A, CENPI, EMX1, ACVR1B, ETV2, BAD, PIK3R4, POU3F1,
HSPA12A, TRIM23, RBM12, ITSN1, PCNX1, TYMS, BMPR2, MTCL2, TNNI2, CRYGC, RABEP2, KRT35, HPN, KIR3DL3, GLI1, SSTR1, ASPM, MT4, NAT2, ATF7IP2, RERE, CBX5, IPO7, AQP6, ZKSCAN7,
ULK2, ZNF613, KIFC1, RAD51, AAAS, SEMA4F, SUZ12, GP5, HMX1, ZBTB3, MAGEC2, SPANXC, PRDM13, RASSF9, CKLF, ARHGAP11A, ABCC6, AVP, SINHCAF, REXO4, ZBTB44, RPS8, FCGR2C, H2AJ, TNFSF10,
NUSAP1, RTF2, GPR6, DMXL1, TIMELESS, RAC3, PROZ, ADAM18, UMOD, RRN3P1, RAB11FIP3, SIRPB1, UPK3A, GPER1, PTPRA, CNTLN, TIA1, HMG20B, DPF1, TENM4, SACM1L, PRKD3, GRIA4, CD164, POMT1,
HOXD9, CCNB1, PBLD, WDR37, PLAC1, ZFP2, REL, PRODH2, COL4A4, CCDC9, RIMS2, ERP44, SLC12A9, ACO1, MST1L, RECK, CAVIN3, NPEPL1, SMCHD1, UTP25, TCF3, KCNJ10, PCLAF, C1orf159, RAPGEFL1,
SNED1, MTMR1, TTC38, GHSR, MRPS2, PLEKHF1, ENG, GINS3, RAD54B, SEPTIN10, PDCD10, PRSS1, URB2, TNFRSF21, SMPD1, TMED7, FRK, SLC13A4, RRH, MMP7, IRGC, MLL4, SLC22A8, NDUFB4, LINC00328,
LOC100507284, P2RY6, ALDH1A2, TMPRSS15, DTX2P1-UPK3BP1-PMS2P11, GADD45GIP1, TSPAN4, SLCO1B1, COPZ2, CDC37L1, SCRN3, INPP5E, ANAPC2, KCNK2, TARP, MEFV, RUSC1, TUBB3, KIAA0319L, ZNF76, HNF1B, GBA3, ST20, GGT5, RLN1,
VPS13D, HMGN1, OTUB1, GABRR1, CTDP1, ZWINT, AOX1, SNX10, MMD, NFRKB, ARHGEF11, YBX2, PAX7, BCAT2, DHX30, CCDC70, PSMA2, C10orf95, TRPC7, GRAMD1C, LZTS3, UNC5C, USH2A, SPRED2, TBC1D13,
DHX40, TNS4, SVIL, BCOR, SPTA1, CFAP74, THAP7, ZW10, SLC49A3, RANBP3, SMARCD1, TK1, CDKN2A-AS1, GRIK5, SNRNP70, TNFSF8, LINC01963, SUSD5, NPHS2, HJURP, DKK2, VILL, BMP8A, CEP162, BTBD18,
BET1, GOLGA8H, ITGB5, SNX5, RPL9, MMP25, CCN6, GPC5, CTLA4, CYP3A5, KIF11, PGK2, EVI2A, UBA3, WWTR1, ZNRF4, MEX3D, GPR137, TTC39A, MBOAT2, ATP5MC3, PDHB, ARHGAP24, CKS1B, CLEC4A
